Organism: Homo sapiens
Source: Enrichr library RNAseq Automatic GEO Signatures Human
Set type: genes differentially expressed between conditions of a GEO RNA-seq study

Up-regulated or higher (250):
ABCA4, ABCD1, ABCG1, ACSL3, ACSS3, ADCY5, ADCY6, AFAP1L2, ALDH3B2, ALDH4A1, ALOX15, ANXA9, AQP3, ARHGAP18, ARRB1, ATP2A3, ATP2C2, ATP6V0A4, ATP9A, BAMBI, BASP1, BCAR3, BCAS1, BCAS3, BCL3,
BCL9L, BICDL2, BMF, BTG2, CALML5, CAMK1D, CAMK2N1, CASTOR3P, CDYL2, CERS4, CFB, CGN, CHRD, CHST15, CLEC3A, CLMN, COL9A2, CORO1B, CORO2A, CRACDL, CRACR2B, CSTA, CTDSP1, CTNND2, CTSH,
CYP2J2, DCAF4, DDAH2, DEGS1, DLK1, DNAJC1, DNAJC4, DNASE1, DOCK11, DOP1B, DRAM1, DRD1, DTX3L, EFEMP1, EFHD1, EFR3B, ELF3, ELF5, ELFN2, ENSAP2, EPB41L5, EPS8L1, ERBB2, ERBB3, ERBB4,
ERMP1, ESR1, FA2H, FAM107B, FAM110C, FAM171B, FAM20C, FASN, FBP1, FLOT1, FURIN, GALNT6, GBP2, GHR, GLTP, GPER1, GPNMB, GPR160, GPRC5A, GRAMD2A, GRB7, GRM4, HCAR1, HCAR3, HERPUD1,
HES1, HID1, ID2, IGFBP3, IGSF3, IKZF2, IL17RC, IL1R1, INHA, INPP5J, IRF2BPL, IRX3, ITPRIPL2, KAT2B, KCNN4, KIF13B, KYNU, LAMB2, LAMP3, LIMA1, LIN7A, LITAF, LPCAT3, LRATD1, LRP10,
LXN, LYN, LYPD3, MARCKS, MB, MCF2L, MEF2D, MIMS2, MIR1199, MUC20, MXD4, MYORG, NBEA, NBEAL2, NCOA3, NEBL, NFAM1, NPNT, NVL, NYNRIN, OBSL1, PARP14, PARP9, PBX1, PBXIP1,
PDZD2, PGM5, PIK3R3, PINK1, PITPNM1, PKP1, PLEKHA6, PLEKHA7, PLEKHF2, PLPP2, PNPLA7, PPFIBP2, PROM2, PRR15, PRSS8, PSCA, PSD4, PTK6, PXMP4, RAB26, RAB3D, RAPH1, RBL2, RBM47, RFLNA,
RHBDF1, RHBG, RHOC, RHOV, RNF144B, RNF152, RNF43, RP5-1198O20.5, S1PR3, SACK1A, SALL4, SAMD11, SAT1, SDC1, SELENBP1, SEMA3F, SEMA4C, SEMA5A, SEPTIN8, SERHL2, SERINC2, SESN3, SGSM2, SH3BP4, SLC43A2,
SLC4A8, SNX33, SOCS2, SOWAHA, SOX13, SOX2, SP6, SPACA6, SPDEF, SREBF1, SSH3, SSPOP, ST6GAL1, STRA6, SUOX, SYT17, SYTL2, TACC1, TBC1D2, TBC1D9, TGFB3, TJP2, TLE2, TMC4, TMEM150C,
TMEM86A, TMPRSS2, TMT1A, TNS2, TOM1L2, TP53INP1, TRAK1, TRERF1, TRGC1, TRGV9, TSC22D1, TSC22D3, TTC9, TXNIP, UNC5C, UTRN, VAT1L, VPS13D, VSIG10, VTCN1, WBP1, YPEL3, ZG16B, ZNF423, ZNF750

Down-regulated or lower (250):
A4GALT, ABAT, ABCE1, AC138969.4, AC240274.1, ACOX2, ADCY9, ADGRA3, ADORA1, AEN, AFF3, AMER1, AMFR, AMZ1, ANKRD29, AP1S2, APOA1, AREG, ARHGDIG, ARHGEF28, ASCL1, ATRNL1, BAG2, BCL2, BCL2L11,
BLK, BRINP2, BRIX1, C1orf226, C5AR2, C6orf141, CA12, CAD, CAP2, CBFA2T3, CCN5, CCNA1, CCND1, CD22, CELSR2, CH507-9B2.5, CHST10, CHSY1, CLMP, COPS9, CTD-2510F5.6, CTPS1, CTSD, CXCL12, DDX21,
DHCR7, DHX37, DLC1, DNAJA1, DOK7, DUSP9, E2F6, EGR3, ELOVL5, ENDOD1, ETS2, FABP5, FCMR, FDFT1, FGG, FKBP4, FOSL2, GAD1, GALNT4, GATA4, GDAP1, GEMIN5, GFRA1, GFRA2, GJA1,
GPAT4, GPC1, GPC6, GPR68, GREB1, GRIK3, GRPR, HERC6, HMGCS1, HPGD, HSP90AA1, HSP90AB1, HSPA8, HSPB8, HSPD1, HSPE1, HSPH1, IGF1R, IGFBP4, IGHG4, IGSF1, IL20, IL24, IL27RA, INPP4B,
INSYN1, IRS1, ITGA2, ITPRID1, JAG2, JAK2, JPH1, KCNK6, KCNQ5, KCTD12, LARGE2, LDLRAD3, LFNG, LONRF2, LRRC59, LYAR, MAK16, MAPK6, MAPKAPK3, MARS1, MAT1A, MIX23, MPPED2, MREG, MRPL3,
MRTO4, MTHFD1L, MYBL1, MYEOV, NAB2, NAV2, NBPF1, NECAB1, NEIL2, NLN, NOC3L, NOP16, NOP2, NOP56, NPM1, NPY1R, NPY5R, NR2E3, NR5A2, NRIP1, NTN1, OLFM1, PADI3, PALLD, PCDH19,
PDIA2, PDLIM3, PDSS1, PDZK1, PFDN2, PGBD5, PGR, PKIB, PLD6, PLIN4, PLIN5, PM20D2, PMAIP1, POLR3G, PPM1E, PPM1K, PRAG1, PRMT3, PRSS23, PTGES, PTP4A1, PUS7, RABEPK, RAI14, RAMP1,
RAPGEFL1, RARA, RASGRP1, RBBP8, RBM24, RCL1, RERG, RET, RHOD, RNF223, RP11-564A8.4, RPS6KA3, RPUSD1, RRS1, S100A7, SGK3, SHOC2, SIAH2, SLC16A1, SLC19A2, SLC25A25, SLC26A1, SLC26A2, SLC29A1, SLC2A1,
SLC2A14, SLC3A2, SLC6A14, SLC6A8, SLC7A5, SMOX, SMTNL2, SPATS2L, SPINK4, SQLE, SSR3, STARD13, SUSD3, SYT8, SYTL4, SYTL5, TASOR2, TCN1, TENM4, TET2, TEX14, TFF1, TFF3, THBS1, THSD4,
TIPARP, TMA16, TMEM64, TMPRSS3, TPBG, TPD52L1, TRIM55, TSKU, TUBB2B, TUBB3, TUBB6, UBE2F, URB2, UTP20, WDFY4, WDR3, WDR43, WIPF1, XBP1, ZNF202, ZNF385D, ZNF488, ZNF703, ZNF778, ZPR1

Set: Multi-Treatment Models Breast Cancer GSE136823 1
Study: GSE136823
